Set: Hapln1 Lumican Hyaluronic Acid-Dependent GSE106640 1
Species: Homo sapiens
Database: Enrichr library RNAseq Automatic GEO Signatures Human
Study: GSE106640
Set type: genes differentially expressed between conditions of a GEO RNA-seq study

Up-regulated or higher (250):
DOC2B, ARG2, ADAMTS8, TMEM130, FAM43B, DCAF5, KATNIP, ANKRD34A, RP5-1187M17.10, HSPE1-MOB4, SHC2, ZNF213, ARSD, FBXO44, IQSEC3, KCNQ5, MAGEL2, LA16C-306E5.2, PRICKLE2, RP11-192H23.4, PCDH17, RNF175, N4BP2L1, BCL2L2-PABPN1, KLHL2P1,
TIPE2, XPO6, SLC66A2, CABP1, RTN4RL2, CAMK2G, INSYN2A, RAB43, JAG2, SYS1-DBNDD2, LARP4B, UNC13A, AC007229.3, GTF2IRD2P1, SMIM10L2A, BRINP1, SCO2, SPNS2, SULT2B1, MRPL18, LRRN2, TOP3B, KHDRBS2, ARHGAP44, RP11-497H16.7,
RGS3, MCRIP2, PCBP3, NDUFC2-KCTD14, RBM24, GORASP1, CACNA1G, RNASET2, PRKCB, RIIAD1, STK32C, PRPH2, NSUN5, NTMT1, BOLA1, SYT7, GATD3, GDPD5, EFNA5, IRS1, CYTL1, TMEM37, PDE4A, KCNA1, TAX1BP1,
KCNH3, PAK6, AC093642.5, ST3GAL5, THEM6, RP11-178L8.4, SYNPO, EMC9, TIGD3, TMEM198, TNFSF13, SNX32, CTC-435M10.3, JPH3, SERTAD4BP, DCAF12L2, LAYN, CHRNA4, TCERG1L, HYPK, IPCEF1, VSTM2B, NXPH4, R3HCC1L, FXYD7,
DUSP26, PLK3, ETNK2, RP11-244H3.4, WLS, INPP4B, KLF16, MKNK2, FBXO31, PCDH8, KCNH8, ANKRD37, DCHS2, IFI6, KCNK5, CARS1, LRFN2, GDF1, MYLK2, LMAN2L, NPTX2, ARHGEF4, TOX, PIK3C2B, GPT,
ZNF8-ERVK3-1, CACNA1H, MGAT3, HK2, RAB3B, TENM1, PTGFR, TRAF3, GUCY1B1, TPPP, AC069368.3, CACNB1, KCNN2, PSMC1P1, ZDHHC1, PCDH19, SMN1, ARHGEF34P, SH3RF3, SMG1P1, CTTNBP2, RP11-51F16.8, CNIH3, ADAM11, NKD2,
SCN9A, PRND, ARHGDIB, RARA, TMEM151A, PYURF, KCNV1, REXO1, FOXP4, COLGALT2, CYB561D1, ZNF408, RP11-73M18.2, SLC32A1, SLC6A17, ABTB1, ADAM19, TMEM88, RUNDC3A, STARD10, MYOF, RP11-603J24.9, YRDC, SLC6A7, EPS15,
TLE1, KCNN1, CACYBP, SPMIP4, KNDC1, CAMSAP3, AC255361.1, ARHGAP23, GARIN5A, ADAMTS13, ASPHD2, NRG2, FZD9, ZNF276, IMPDH1, RP11-20I23.1, NEURL1B, MTSS2, ADM5, TVP23C-CDRT4, FCHO1, INAFM1, GNB1L, RGS11, ZNF317,
CBARP, HPX, NEUROD1, KLHDC8B, THEMIS, HECW1, RAPGEFL1, RNF41, KCNG1, KCNE2, RGS14, CH17-472G23.4, MINAR1, ECM1, YARS1, ZBTB46, LOC102724560, NR4A2, NUPR2, MYCL, ADCY9, TMEM184B, RP11-552F3.12, HSPD1, TIMMDC1,
MXRA7, MALRD1, RP11-864I4.1, BAHD1, KIF9, CYP26B1, SPHK2, COL5A3, SIK3, MMP28, JAZF1, FKBP7, KCNAB2, INKA1, UBE2F, PRRT4, CEP170B, ARFGEF2, SLC7A5P2, AC245100.1, IQSEC2, DUSP8, ANKRD31, PACRG, FBXO41

Down-regulated or lower (250):
CDH20, CAMK4, DEK, PPWD1, ASAH2B, COL25A1, ARL17B, ARMCX7P, NEDD9, AC007906.1, AC011043.1, VPS53, ADAMTSL3, ESRRG, RAB36, HAPLN1, PTN, TMEM231, RPL41P2, DAG1, CEP135, CTD-2021K4.1, ATP5MF, FNDC3B, HELQ,
AGMO, ZNF445, CC2D2A, CDR2, ISOC1, LRIG3, RSPH9, APAF1, PHYHD1, C20orf144, DUSP2, SOX6, TMED1, AC003006.7, ERCC1, VCAN, FUT8, PGAP3, IVNS1ABP, GAB3, CERS5, GOLGA8J, CPNE7, HELB, SMARCD3,
PCDHGC3, SS18, EPHA3, DNAJC10, RPL23AP57, KRIT1, EFCAB3, RP11-2C24.9, PMS2P5, MME, MAML3, ACTR3B, RANP1, FAM181B, CSMD3, SYNPR, RPL18AP7, MCCC1, FBXO6, FAHD1, THAP6, ZNF677, DBNDD2, GABRG3, SELENON,
TLE4, SNCB, FAT3, RBM10, ZNF518A, RBM23, GPANK1, GNPDA2, EPHA8, FPGT-TNNI3K, CCDC163, ZNF207, DNAAF3, AC018738.2, STRA6, DCAKD, ESPL1, HMSD, SORD, KLF12, NR2F1, ILDR2, F8A1, ANKRD6, HPSE,
BHLHE40, TSPO, SATB2, ATP6V1G2-DDX39B, KNOP1, CTB-63M22.1, PHIP, SLITRK4, ARL6IP1, SLC39A6, SLC30A2, CHEK2, RP11-47I22.4, RP11-434D12.1, VWA5A, SACS, SLC6A9, ADAM10, ZNF501, SFT2D2, MED28, INTS9, TNFRSF9, RP11-153I24.5, RP11-51F16.9,
ZNF700, DIO3, NOPCHAP1, RSRP1, SYNE2, CEP290, AC008565.1, GATC, DPY19L1, RCBTB2, SSBP3, AC025750.5, FUBP1, THYN1, DDAH1, DCAF11, ZNF595, DHCR7, SLX1A, TTC27, TSPAN14, TAX1BP3, NEK10, FAM153A, CENPS,
ALDH6A1, SERF1B, WIPF3, TMED7-TICAM2, IGFBP3, NXPH3, PCDHGC5, TENM4, LDOC1, DNAJC9, ADCY2, GANAB, CA12, ETV6, LPAR1, ZNF805, ISY1-RAB43, RPL4P5, BRD7, PTPN4, XIAP, ZNF804A, NDC80, PAG1, CRY1,
PWP2, NBN, AC107983.4, NSMCE4A, POTEH, ZNF90P1, CENPO, CST3, ARNT2, CFAP54, AC006011.4, C1orf56, GABRP, SV2B, ZNF852, LIPG, PDPK2P, LRRK1, GPATCH3, ZNF334, NDUFA3, TMEM191A, ZNF780B, CHEK1, SOX2,
CUTA, FGFR3, FAM177A1, C7orf25, PLCG2, ZBTB20, ZFHX4, FBXO22, RTRAF, HNRNPA1L3, ODF2L, FRYL, CCNG2, NPM3, DIS3L, MARCKS, ZFP42, COL12A1, FGFBP3, ATP8A2, HDHD2, E2F2, RIBC1, ADGRG6, NCALD,
FBXO32, ROBO2, ZFYVE26, HAUS1, CTD-2192J16.22, RDH5, SLN, TSTD1, FBLN7, SLF1, LRRN3, COL13A1, TPBG, CTPS2, DAMA-236L13.20, C15orf61, GTF2IRD2, HSPA5, ZNG1F, TMEM18, HEPH, TBC1D8B, RPS20P22, LIX1, ID2
